# ZFX (DataSet_01_144)

Organism: Homo sapiens
Source: KnockTF
Method: differential expression after knockdown or knockout of a transcription factor or cofactor; direction is not given

Most changed genes, in the source's order (499):
STEAP4, ADGRE3, CD22, RXFP1, CEACAM6, P2RY14, IL1A, CCL2, JAML, LGMN, SELL, SPP1, DUSP1, MPZL2, OAS1, CCL22, LILRA5, PRDM1, CLEC4A, FCRLA, FHDC1, IL1B, BBOX1, P3H2, ITGB7,
CEACAM5, PCLO, SLC41A2, UCA1, PDGFC, STS, FGD2, TMEM45A, SUCNR1, PCNX2, CD226, RBP4, FGD6, MMP8, PIK3R6, FPR1, NAPSB, CHRNA6, LIMA1, SGK1, CHI3L1, TLR7, ITGA6, LPAR3, MAP3K12,
TNFAIP3, DTX4, GLDN, CXCL16, SCCPDH, GBP1, TBC1D9, EGLN3, TRIB2, DPYSL2, GZMA, ADGRA3, HSPA1B, C1orf54, DSE, MICAL2, TLR6, HSPA1A, PLAU, PDIA5, SULF2, BLNK, HIVEP3, DDIT4, SV2A,
MPZL3, FHIP2A, TIAM1, CTNNAL1, LILRA1, FCRL1, SIGLEC14, TNFSF15, CLDN1, LRRC25, FGL2, NCALD, C3, KIAA0513, BIRC3, FAM111B, LIPG, ITGA9, SLC7A7, MYO1B, KCNMB1, BHLHE40, ENTPD7, PNOC, DEFA4,
REPS2, SORL1, SP140, PLXNC1, TAP1, PSMB9, ANPEP, IL10RA, TMEM144, FHIP1A, PFKFB4, KCNK10, ENO2, MAML3, GHRL, RAPH1, TANC2, RGS1, NAE1, CLNK, OSBPL3, HPSE, CD80, KCTD7, ITPR1,
SLC27A2, TWF1, BTLA, SMPD3, ATP1B1, CYFIP2, CXCL10, BTN3A1, SLC9A9, MYOF, IL18R1, RGS2, SLC16A6, HLA-DQB1, DCAF4, GCNT2, ICAM1, MEFV, IFI6, KIAA0040, DNAJC3, KCNQ3, KATNAL1, TP53INP2, ANKRD37,
MAML2, SEMA3C, CD300A, PPP1R16B, STAG3, CARMIL1, NIPAL4, DOCK7, DCHS2, TIMP3, FCER1A, MRS2, TESK2, DNAJB4, TSC22D3, DAPP1, MLH3, ASPHD2, PDE1C, BMX, SLC39A14, NFKB2, HSPA6, SLC7A8, NOD2,
CD101, FSTL1, LAMC1, PHF1, ALDH18A1, CFP, TMT1B, LILRB2, NCOA7, OR52K1, PDK1, SYT11, ECHDC3, DAB2, ABHD10, HDAC9, GAL, FAM169A, MGAM, VPS54, MSR1, CCR7, TCEA3, ACTA2, LILRB1,
NUAK2, ABHD3, ZFYVE9, ETV5, TNFAIP6, ST8SIA6, MAP3K3, CYP2S1, ACBD7, PTGS2, THBS3, TAGAP, RNF144B, BASP1-AS1, IFIH1, ABHD4, GNG2, AIM2, PLXNA1, ACAT1, GJB6, ARL4C, MYO18A, LILRB4, ACSM3,
ARRDC3, WDR54, GPR137B, FBLN1, MAT2B, MATN2, LRRK1, TAF13, LTV1, CSF1R, MPEG1, SPINT1, NRG4, SIPA1L1, EPHA1, PIK3R5, PTPN13, RAB8B, EHD4, TNFRSF1B, CRIM1, ACVR2A, GSN, BMF, SEPTIN3,
PUS10, RASL11A, GRB10, SNX29, IDS, PELI3, PPFIBP1, HEG1, GNG10, HCP5, CC2D2A, TM4SF19, TFDP2, UNG, MBOAT1, TEP1, EIF2AK4, VNN1, HAVCR2, CD180, ELANE, FAM106A, TCN2, FCRL5, CCNE1,
TIFA, TMEM156, NLRC4, PSAT1, ANKRD22, SLC6A6, CCDC92, SLC2A3, BPNT2, KCNN4, PADI2, PNPLA6, E2F5, NIPSNAP3B, SLC9A7, TUFT1, ANXA6, IL6ST, ANKRD13C-DT, RIPOR2, ABHD6, RAP1GAP2, HLA-DOA, COPZ2, NIBAN1,
TNFRSF9, BBS10, WWC2, LRRK2, HMGB3, SLC15A3, LOC100128288, CSAD, ZEB1, TIFAB, THBS1, ZC3H6, S100P, TBC1D8, IFT52, ECHDC2, FGR, CD151, LOXL4, DMRT3, PIP4P2, RIMKLB, GPX7, UBE2F, PNO1,
SOD1, TBC1D17, RRAGD, GFI1, ADAM8, NPC1, OR5B21, STARD5, SLC30A4, CDA, BRWD3, SNORD56B, OCLN, CD48, IPCEF1, RUFY4, JAM2, ENTPD1, ALPK1, ITGAX, TXNDC12, IFT122, FAM163A, STXBP1, FOLR3,
MFNG, CA8, BTN3A3, PM20D2, GPR85, S100A13, RNF122, LBH, CD38, GSDME, PLD2, CEP15, LDLRAD3, SPOCK1, KHDRBS3, PADI4, CEACAM1, SLC29A4, ZDHHC18, PAG1, DKC1, MINDY1, PPM1L, SCP2, ZC3H14,
IFT54, SLC29A3, FZD6, PRTN3, CCDC3, POLR1F, MAPK9, TSPAN31, MTSS1, LARP6, PREX1, GPR34, TULP3, ACVR1, CD81, C2, CXADR, GVINP1, RNF125, SPINT2, BDH1, TAP2, INSIG2, PCCB, PACS1,
SLC26A2, SMAGP, MTHFR, NRSN2, CLEC17A, LILRB3, SNORA40, FGD4, PSMD2, DNMT3B, SIDT2, FURIN, IGF2BP1, CDCP1, GRPR, LAPTM4B, GBP2, PDE3A, CD244, RLF, GPAM, TP63, SNX30, ARHGAP31, NAXE,
AK3, CALN1, PPP4R1L, MAP2K6, SLC23A2, ZDHHC16, MRPL20, IGSF3, MAP1LC3B2, ZNF518B, LRRC41, PKP2, TSPAN3, CX3CR1, KRT23, DGKG, IRAK2, SLCO3A1, RCN1, DAAM1, KDM1B, TXNDC5, GDPD3, RGS14, PHB1,
TLR1, SLC46A1, ZNF366, CCR2, P2RY6, LANCL3, SCARNA4, PPARD, AP1S3, CD177, PGAP1, CLU, MICB, KRT81, SESTD1, TNS1, VAT1, BEX3, MSC, JUP, RAB17, JUN, KDM5B, EFEMP1, ARHGAP26,
SASH3, GYG2, TMEM63C, BOP1, TTC8, MOCS2, CCDC112, HK2, LSM5, PSD3, TRAF3, SESN2, TREML2, PRKAB2, GNPNAT1, HGF, BSPRY, DOCK4, RAB3C, AADAT, SH2B3, NUCB2, KIFAP3, EXT2
